Silenced gene: METTL18
Species: Homo sapiens
Database: CM4AI KOLF21J CRISPRi Gene Perturbation Atlas, Harmonizome

Up-regulated genes (203):
LRRC32, ICAM4, MFAP4, THTPA, KLHL1, AMPD1, GOLGA6C, TBX3, PNPLA3, NHERF2, GMCL2, RORB, ERICH6, SLC7A13, APLN, GPR26, IL17F, C1QTNF9, ABCG5, TFAP2A, LIG3, MINDY1, CYP26B1, GJD2, MED26,
VMA21, KNTC1, MARF1, RTL8B, DCHS2, LILRB3, NT5C1B, RPA3, LGALS2, INPP5B, GJB4, SCGB3A1, NFIA, CTAGE9, KCNA7, HKDC1, DDX53, TRIM2, MUC13, H2BC1, FAM90A26, OLFM4, OTP, CLDN2, KCNU1,
LY6G6D, OR2A5, ARGLU1, ARF5, EBI3, CFAP206, TBX20, ZPLD1, SELP, SERPINA12, RBMXL2, NIPAL1, TDO2, ACAD10, HPGDS, LOC124906010, POF1B, LRRC73, FAM81B, ARHGAP36, RERG, ASB2, RAB7B, PLEK2, RYR2,
PTH1R, CSF2RB, ZC3H12D, APBB1IP, SLC6A18, THEM5, DLX2, NGB, CDC16, CLEC18B, ZNF398, LCN12, SMIM23, RAB9B, CYLC1, EVPL, CLEC18A, SLC30A2, CD7, CTRB1, MAGEB1, IL36G, TAF13, SMR3B, TSSK4,
CCDC9B, NR1H4, IL7R, CA7, AGMO, TMC2, GNL2, ANKRD36B, ERVV-2, GRIA2, COX8C, LVRN, BMP3, IHO1, ABCB11, METTL8, LGALS9B, BCL2L15, SIMC1, FNIP2, CD163, CASQ1, PTGER1, PA2G4, PRSS33,
CAPN8, CRYGA, SLC6A17, MON2, TNNI2, NXPH4, SRPK3, CD48, BNIP5, GTF2IRD2, FAM228A, TFEC, RASL10A, KHDC3L, WARS2, HTR1B, DDX19B, HK1, PITX3, FZD1, ZNF662, SUPV3L1, FGFBP1, FOXC2, ZNF888,
IFNE, MAGEA12, GSG1L2, RINL, TRIM77, KLHL30, GPR35, GARNL3, NOX1, CORO6, SP6, OSTN, CXCR5, IGFBP1, GCM2, PDE1B, GSC2, RELN, GLIPR1L2, CRHBP, SNX20, PLGLB2, SRSF2, PCDHGB3, SLC22A9,
GARIN4, GALNT5, DSG3, SLCO1B3, MMP12, KLHDC7B, NPPB, CETP, GYG2, AMER3, ACTL10, DNAJB13, CYS1, PTP4A1, FBXL20, NOXA1, ZNG1A, SPMAP1, NRG1, NR4A2, XKR3, ZNF541, NPC2, GUSB, PHACTR3,
PKP2, TMEM132C, USP51
